# PARD6B

Organism: Homo sapiens
Source: CM4AI KOLF21J CRISPRi Gene Perturbation Atlas, Harmonizome

Up-regulated genes (225):
KLK14, METTL2B, AGXT2, DNAH12, HTR5A, SHC4, TMEM88, TEKTIP1, MAMLD1, FAM174A, DPYS, SPEF2, SLC35G6, LCN10, GPNMB, LPXN, PLA2G10, PPP1R3A, CPEB4, APOL1, BOK, NDST4, EPCIP, EXOC3L1, PENK,
DNMT3L, RNF115, IFRD1, COX7A1, CGB2, TXNDC16, LRCOL1, KASH5, SAA4, SFTA2, LY6K, ASB15, PTER, MASP2, NNAT, SCNN1A, ALPG, MYH13, GPCPD1, HJV, PACSIN2, ZNF503, SLC6A13, LRRTM3, KCNJ8,
SPATS1, NPAS4, NDRG1, PTPRZ1, CCNL2, RS1, HNRNPC, NOTCH2NLB, CITED1, FAM163A, AGGF1, RNASE1, CHRM1, BCAS3, SLC35D2, EFHC2, CBL, PDCD1, RBBP4, F10, PAG1, TBX1, DNTT, MKRN3, PPP1R3D,
ARHGDIB, HHAT, CNDP1, DLX3, SLC6A3, PROC, SH2D6, HLA-DQA1, PCDHA1, KIF2B, BTNL3, UPK1A, CPLANE2, SPAG8, ARSF, TPTE2, CCR4, CPA3, PAX3, ZNF70, GRHL3, IL11, SHBG, NOTCH4, TTLL8,
AK7, TMPRSS7, SAG, C2orf78, DHH, TIMELESS, ATP1A4, RSPO1, TTBK1, CCDC158, PTGER1, DIRAS2, FREY1, SUN3, CPN2, NAGS, SLC16A8, HHIPL2, SLC5A8, FCMR, ARSG, MIXL1, NHLH1, ACP5, MIA,
BLNK, IL40, PRSS53, SMIM35, P2RY13, C1QTNF1, ARHGAP20, DDHD1, PRPF38A, RASA4, KLK6, SKIL, LAS1L, DGCR6, IGF2BP2, STK33, RAB13, EPGN, GCOM1, ACP4, PFDN6, TMEM217, EDN3, PPBP, SMKR1,
H3-3A, C11orf87, FPR3, GFAP, TBC1D10C, TREM1, GGACT, TMC8, OR56B1, MNX1, CCNA1, RASSF1, C10orf67, PRRT4, CRHR1, CBR3, ZNF770, ZNF528, PRB1, PRB4, ZBTB42, ABCA10, APBB1IP, OTOP3, TRPM8,
SHCBP1L, C8orf48, MESP1, GLRA1, UTS2R, LRRC66, TSHZ1, BRD3OS, NUDT1, FITM1, CASP5, KLK5, FGF3, NGB, KLLN, GFY, DGKG, CCDC159, AVPR1A, MAPK8IP1, TMEM52B, MROH5, IL37, ZBTB39, PRSS36,
WDFY4, CMTM1, UBXN10, OR4D1, MEIOSIN, LY96, SOX4, NT5DC4, CFAP65, AHRR, OR2J3, CLEC20A, STAB2, ABRA, CD8B2, IFT38, DPP10, GPT, ADGRV1, PECAM1, TLR7, DTHD1, CYP2E1, SLC39A13, GATA6
